# CPC004 HA1E 24H-psb 06126-10.0

Organism: Homo sapiens
Source: Enrichr library LINCS L1000 Chem Pert
Set type: genes differentially expressed after treatment with a drug or compound
Resource: https://clue.io/

Up-regulated or higher (38):
- ABCA5 (ATP binding cassette subfamily A member 5)
- ABCA6 (ATP binding cassette subfamily A member 6)
- ADCK2 (aarF domain containing kinase 2)
- AMDHD2 (amidohydrolase domain containing 2)
- ARHGAP35 (Rho GTPase activating protein 35)
- BTBD8 (BTB domain containing 8)
- CNOT8 (CCR4-NOT transcription complex subunit 8)
- COMT (catechol-O-methyltransferase)
- CUL9 (cullin 9)
- DNAI2 (dynein axonemal intermediate chain 2)
- HUS1 (HUS1 checkpoint clamp component)
- IER3IP1 (immediate early response 3 interacting protein 1)
- ITPR1 (inositol 1,4,5-trisphosphate receptor type 1)
- KRT31 (keratin 31)
- LBP (lipopolysaccharide binding protein)
- LMO4 (LIM domain only 4)
- MPP3 (MAGUK p55 scaffold protein 3)
- NPRL3 (NPR3 like, GATOR1 complex subunit)
- NR4A3 (nuclear receptor subfamily 4 group A member 3)
- PPFIBP2 (PPFIB scaffold protein 2)
- PPIA (peptidylprolyl isomerase A)
- PPP2R5D (protein phosphatase 2 regulatory subunit B'delta)
- PRPF18 (pre-mRNA processing factor 18)
- PSG3 (pregnancy specific beta-1-glycoprotein 3)
- RABEPK (Rab9 effector protein with kelch motifs)
- RADX (RPA1 related single stranded DNA binding protein, X-linked)
- RUNX3 (RUNX family transcription factor 3)
- WSB1 (WD repeat and SOCS box containing 1)
- ZNF783 (zinc finger protein 783)
- ZNF787 (zinc finger protein 787)
- ZNF79 (zinc finger protein 79)
- ZNHIT2 (zinc finger HIT-type containing 2)
- ZNHIT3 (zinc finger HIT-type containing 3)
- ZNHIT6 (zinc finger HIT-type containing 6)
- ZSCAN12 (zinc finger and SCAN domain containing 12)
- ZSCAN16 (zinc finger and SCAN domain containing 16)
- ZYX (zyxin)
- ZZEF1 (zinc finger ZZ-type and EF-hand domain containing 1)

Down-regulated or lower (22):
- BCL2L10 (BCL2 like 10)
- CASP2 (caspase 2)
- ATG3 (autophagy related 3)
- CUL2 (cullin 2)
- ATF7IP (activating transcription factor 7 interacting protein)
- NOLC1 (nucleolar and coiled-body phosphoprotein 1)
- SGCB (sarcoglycan beta)
- ADSS2 (adenylosuccinate synthase 2)
- BCAT1 (branched chain amino acid transaminase 1)
- SCRN1 (secernin 1)
- GOLGB1 (golgin B1)
- ACBD3 (acyl-CoA binding domain containing 3)
- ATP2B1 (ATPase plasma membrane Ca2+ transporting 1)
- DHRS2 (dehydrogenase/reductase 2)
- EYA2 (EYA transcriptional coactivator and phosphatase 2)
- CACNB1 (calcium voltage-gated channel auxiliary subunit beta 1)
- NOSIP (nitric oxide synthase interacting protein)
- DNAAF2 (dynein axonemal assembly factor 2)
- ACAP1 (ArfGAP with coiled-coil, ankyrin repeat and PH domains 1)
- KDSR (3-ketodihydrosphingosine reductase)
- INPP1 (inositol polyphosphate-1-phosphatase)
- DNAH17 (dynein axonemal heavy chain 17)
